Gene set: estradiol mus musculus gpl81 gse1839 chdir
Species: Mus musculus
Database: Enrichr library Drug Perturbations from GEO 2014
Study: GSE1839
Set type: genes differentially expressed after treatment with a drug or compound
Resource: http://www.ncbi.nlm.nih.gov/geo/

Up-regulated or higher (645):
2900097C17RIK 5730408K05Rik Aamp Aard Abcc12 Abcg2 Acaa2 Actn1 Adcy7 Adgrl1 Adh5 Adk Adra2c Ago2 Agpat5 Ahnak AI597479 Aimp2 Alad Aldh1a1 Aldh2 Aldh7a1 Amd2 Amot Anapc11
Ankrd10 Anp32a Anp32b Anp32e Anpep Apcdd1 Apex1 Aplp2 App Aqp1 Arhgef25 Arid1a Arih1 Arl2bp Arl4c Armcx2 Arxes2 Asns Atf2 Atf5 Atp2a3 Atp5f1e Atp6v0e2 Atxn10 Atxn7l3b
Azin1 Banf1 Baz1b Bckdhb Bcl2 Bex4 Bgn Bpifb1 Bpnt2 Btbd1 Cachd1 Cad Cadm1 Calb1 Calm1 Calm3 Cavin2 Cbfb Cbx3 Cbx6 Ccdc50 Ccnd2 Ccnd3 Cct3 Cct5
Cd34 Cd63 Cd74 Cd93 Cd99 Cdc23 Cdh5 Cdk2ap1 Cdk4 Cdk9 Cdkn1c Cdt1 Chd4 Cherp Chordc1 Chtop Cic Ckb Cldn5 Cnbp Cnn3 Col15a1 Col18a1 Col1a1 Col3a1
Col4a2 Col4a5 Copg1 Cox6c Cpe Cpxm2 Crtap Cst3 Cstf2 Ctbp1 Cxxc1 Cyb5b Dck Ddah2 Ddr2 Ddx17 Ddx39b Ddx5 Ddx50 Ddx6 Degs1 Dek Dennd2b Dguok Dhx30
Dkk3 Dnaja1 Dnajc10 Dnmt1 Dock9 Dpt Dtx1 Dynll1 Dynll2 Dynlt1a Ece1 Eef1a1 Eef1d Eef2 Efnb3 Efs Egr1 Eid1 Eif1 Eif1ax Eif1b Eif3g Eif3j1 Eif3k Eif3m
Eif4a2 Elac2 Elob Emcn Emp2 Eng Enpp2 Eogt Erdr1x Ergic1 Esr1 Etf1 Evl Extl3 F2r Fads1 Fbl Fermt2 Fgfr2 Fkbp1a Fkbp4 Fkbp9 Fmo1 Foxa2 Fpgs
Fscn1 Fstl1 Fto Fubp1 Fyn Fzd2 Fzd4 G3bp1 Gar1 Gas1 Gas5 Gas6 Gata2 Gatad2a Gdf10 Gdi1 Gfra2 Gimap4 Glrx3 Gm10128 Gm12191 Gm14434 Gm14438 Gm15421 Gm15772
Gm16409 Gm19353 GM19558 Gm20605 Gm6793 Gnai1 Gnai3 Gng10 Gpc1 Gpc3 Gps1 Grcc10 Gsk3a Gsn Gspt1 Gstm1 Gstm2 Gstm5 Gstp1 Gtf2i Gtpbp4 H19 H1f0 H1f10 H2-Aa
H2ac23 H2az1 H3f3b Hadh Hba-a1 Hbb-b2 Hbb-bs Hdac2 Hdgf Hdc Herc1 Hint1 Hk1 Hmgn1 Hnrnpa2b1 Hnrnpd Hnrnpdl Hnrnph1 Hnrnpr Hoxa11 Hoxd10 Hoxd11 Hoxd8 Hoxd9 Hsp90aa1
Hsp90ab1 Hspa4 Hspa5 Hspa8 Hspa9 Hspb8 Hspd1 Hspe1 Hsph1 Id1 Id2 Id4 Idh2 Ier2 Ifrd2 Ift27 Ift81 Igf2 Igfbp3 Igfbp4 Igsf10 Ihh Il11ra3 Impdh2 Ipo4
Irak1 Irf2bp1 Islr Itgb1 Itm2b Itm2c Itpkb Itpr1 Itpr2 Jak1 Kctd12 Kdelr3 Klc1 Klf13 Klf9 Kmt2a Kpnb1 Lama2 Lama4 Lamc1 Laptm4a Lats2 Ldhb Lef1 Lepr
Lgals1 Lin7c Lmna Lrp2 Lrrc58 Lsm7 Lsp1 Ly6c2 Lysmd2 Lztfl1 Fez1 Maged1 Maged2 Maoa Mapk1 Mapre1 Marcks Marcksl1 Marveld1 Mat2a Matn2 Matr3 Mbd3 Mbnl1 Mbtps1
Mcm2 Mcm3 Mcm4 Mcm5 Mcm7 Mdfic Mdk Mef2a Mef2d Meg3 Mesd Mgp Mid1ip1 Morf4l1 Morf4l2 Pfn2 Mprip Mrfap1 Mrps17 Msn Msx1 Mtmr11 Mxd4 Mycbp2 Mycl
Myh9 Myl12b Mylk Naca Nap1l1 Nav2 Ncor1 Ndn Ndp Ndufa5 Ndufv1 Nedd4 Nelfa Nf2 Nfe2l1 Nfib Nfix Nicol1 Nisch Nomo1 Nono Nop53 Nop56 Npm1 Npnt
Nrep Nrp1 Nucleolin Nudt4 Nup107 Nup85 Nutf2-ps1 Ogdh Id3 Otud4 Pabpn1 Pafah1b2 Paip2b Papss1 Pard3 Park7 Pcbp1 Pcbp2 Pcdhga12 Pcna Pcnp Pcx Pdcd4 Pdhb Pdlim3
Pdxk Peg3 Penk Pgrmc1 Phb2 Phpt1 Pik3r1 Pja1 Pkdcc Pknox1 Plac9 Plat Plekha1 Plpp3 Pltp Pola2 Pold2 Polr2g Polr2m Postn Ppid Prkar1a Pkd1 Pkd2 Prmt1
Prpf8 Prps1 Prpsap1 Prrx2 Psmb4 Psmd11 Psmd7 Ptch1 Pten Ptges3 Ptgfr Ptk7 Ptma Ptov1 Ptp4a3 Ptpn9 Ptprd Pum2 Pura Pmp22 Qdpr Rab14 Rab18 Rab34 Rac1
Rack1 Raly Ramp1 Ramp2 Ran Ranbp1 Rasip1 Rasl2-9 Rbbp4 Rbp1 Rbx1 Rdx Reck Rev3l Rfk Rhob Rhoj Rhou Rn18s Rnps1 Rpa1 Rpl10 Rpl10a Rpl13 Rpl18
Rpl19 Rpl21 Rpl23a Rpl3 Rpl36 Rpl37a Rpl37rt Rpl5 Rpl6 Rpl7a Rpl8 Rplp1 Rps10 Rps11 Rps12 Rps16-ps2 Rps17 Rps18-ps6 Rps23 Rps24 Rps27a Rps27rt Rps28 Rps3 Rps3a1
Rps4x Rps5 Rps7 Rraga Rrs1 Rsl1d1 Rsu1 S100a10 Safb Sar1a Sbno1 Scarb1 Scd1 Scd2 Sct Sema5a Septin7 Serpinh1 Set Sf3a2 Sfpq Sfrp2 Sfxn5 Sh3bgr Siva1
Ski Slc22a17 Slc25a4 Slc29a1 Slc35b1 Slc8a1 Smad1 Smad4 Smarcb1 Smim48 Smtn Sncb Snora65 Snrp1c-ps2 Snrpd3 Snu13 Sod1 Sox17 Sox18 Sp3 Sparcl1 Spin1 Spock2 Sppl3 Sptbn1
Srm Srrt Srsf11 Srsf2 Srsf6 Srsf7 Ss18 Ssbp2 Ssrp1 Stag2 Stom Stub1 Sumo3 Svil Syap1 Syncrip Tcea1 Tceal9 Tcf12 Tcf21 Tcf4 Tex30 Tfdp1 Tgfb3 Tgfbi
Thra Thy1 Timm23 Timp2 Timp3 Tiprl Tjp1 Tle1 Tle5 Tm7sf3 Tmed7 Tmem119 Tmem123 Tmem165 Tmem169 Tmem223 Tmem41b Tmpo Tnfrsf1a Tnnt1 Tnpo1 Tnxb Tpm2 Tpm4 Tpst1
Tpt1 Trim28 Trim47 Trnt1 Trp53 Tsc22d1 Tspan9 Tuba1a Tuba1b Tuba1c Tubb4a Tubb5 Tubb6 Tulp3 Twist2 Txndc5 Uba2 Uba1 Ube2d3 Ubqln4 Ugt2b34 Uhrf1 Use1 Usp1 Usp2 Vamp2
Vars1 Vkorc1 Wbp11 Wdr6 Wdr77 Wnk1 Wnt5a Xist Xpo1 Ybx3 Ywhag Zbtb16 Zbtb20 Zeb1 Zfp598 Zfp644 Zfp706 Zfp871 Zranb2
